Gene set: HD Grade 4 Markers In Human Caudate Nucleus (HG-U133A) GSE3790
Species: Mus musculus
Database: Enrichr library HDSigDB Mouse 2021
Study: GSE3790
Set type: gene signatures collected for Huntington's disease research
Resource: https://www.hdinhd.org/

Genes (611):
Aak1, Abcb7, Abr, Acacb, Acly, Acox1, Acrv1, Acsbg1, Actl6b, Actn1, Actn2, Adam23, Adamtsl3, Adcy2, Add3, Adgra3, Adgrl1, Adgrl2, Aebp1, Aff1, Ago1, Agt, Ahcyl1, Ahcyl2, Ahnak,
Akt3, Aldh6a1, Aldh9a1, Angpt1, Ankhd1, Antkmt, Anxa3, Ap1s2, Aqp4, Arf3, Arfip1, Arhgap33, Arhgap35, Arhgdia, Arhgef11, Arhgef4, Arhgef6, Arl4a, Arpp19, Arrb1, Ascl1, Atp13a2, Atp1a1, Atp1a2, Atp2b3,
Atp2b4, Atp6v0c, Atraid, Atrnl1, Azgp1, Bag5, Baiap2, Batf3, Bbx, Bcl10, Bcl2, Bclaf1, Bdh2, Blvra, Bmp7, Bmpr1a, Brsk2, Btbd2, Btbd8, C2cd2l, Cacna1b, Cacna1h, Cacna1i, Cacnb3, Cald1,
Calm2, Calm3, Calml4, Caly, Camk1g, Camk2g, Camkv, Camta2, Cap2, Capn2, Casd1, Cast, Cbx6, Cby1, Ccdc59, Ccdc88a, Ccdc92, Ccdc93, Ccno, Cdc42se1, Cdh2, Cdh4, Cdk16, Cdk2ap1rt, Cdk5,
Cebpz, Cep350, Ckap4, Clcn3, Clip3, Clns1a, Cmc4, Cntnap1, Coa4, Cpq, Cpt2, Crb1, Creld1, Cryl1, Csgalnact1, Csrp1, Csrp2, Cth, Ctnnb1, Ctsf, Cx3cl1, Cyp39a1, Dag1, Dazap2, Dbi,
Dbn1, Dbp, Dctn1, Ddah2, Ddr1, Ddx17, Deaf1, Dennd4b, Dgka, Dhcr7, Dhx30, Dlg4, Dlgap4, Dll3, Dlx6, Dmtn, Dock3, Dpysl4, Drd1, Drd2, Dtx3, Dusp5, Dusp8, Eaf2, Eci1,
Eed, Eef1d, Efcab14, Efnb3, Efr3b, Ehbp1, Ehmt2, Eif4ebp3, Eif5b, Emid1, Emx2, Endod1, Endou, Ephb6, Erlin2, Etv1, Evl, Exosc8, Ezr, F2rl1, Fads1, Fahd2a, Fam110b, Fam117a, Fam13a,
Fam149a, Fam89b, Far2, Farp1, Fat1, Fbxo41, Fermt2, Fgf14, Fgfr3, Fkbp1a, Folr1, Foxo1, Foxp1, Fscn1, Fxr1, Fxyd1, Fxyd7, Gabra4, Gabrb3, Gas7, Gbf1, Glce, Glrx3, Gls2, Glud1,
Glyr1, Gmnn, Gmpr, Gna11, Gnal, Gng7, Golim4, Golm1, Gpm6b, Gpr137, Gpr17, Gpr6, Gramd1c, Gria1, Grin1, Grin2a, Grk3, Hadhb, Haus7, Hbp1, Hcn2, Hdac1, Heph, Hic2, Hnrnpd,
Hnrnph1, Hnrnpr, Hsbp1, Hsdl2, Hspa12a, Hspb8, Hyi, Hyou1, Icam5, Id2, Id4, Igsf1, Il17ra, Il17rb, Il20ra, Il6st, Ilrun, Inha, Inpp4a, Insr, Itgb5, Itpr1, Itpr2, Jade1, Jpt1,
Kank1, Kank2, Katnb1, Kcnab2, Kcnj8, Kcnk2, Kcnn2, Kcnq2, Kdm5a, Kdsr, Kif3c, Kif5a, Klc2, Klhl24, Kmt2a, Kpnb1, Krr1, Lama4, Large1, Larp1, Lbhd1, Leprot, Lgals1, Lgals8, Lgr4,
Lmo7, Lpar4, Lpcat4, Lpin1, Lsm6, Ltbp1, Luc7l2, Luc7l3, Ly6e, Lzts1, Magi2, Map1a, Map1s, Map2k2, Map3k12, Mapk9, Mapre1, Mapre3, Marchf8, Marcks, Mars1, Mat2a, Matk, Max, Mbtps1,
Mcur1, Me3, Mecp2, Mgat3, Mgat4b, Mgat4c, Mme, Mmut, Moxd1, Mroh7, Mrpl20, Mrps14, Msx1, Mt3, Mtcp1, Mtif2, Mtmr3, Mxi1, Mybl1, Myh9, Mylk, Myo10, Myo6, Myot, Myrip,
Myzap, Nab1, Nacc2, Ncan, Ndp, Ndrg4, Nebl, Necab2, Nek1, Nemp1, Net1, Nfat5, Nfib, Ninj1, Nipbl, Nktr, Nomo1, Nop53, Notch2, Nova2, Npas2, Npas3, Nprl3, Npy5r, Nrxn3,
Nsfl1c, Nsg1, Ntm, Nucks1, Nup43, Nutf2, Orai3, Osbpl11, Osbpl3, Pah, Paics, Pak2, Pak6, Palb2, Pard3, Pask, Patz1, Pax6, Pbxip1, Pcdh9, Pcnt, Pcsk2, Pcsk5, Pcyox1, Pdcd4,
Pde1b, Pde4dip, Pdk2, Pdlim2, Pdlim5, Pfdn5, Pgam2, Pgm1, Phactr2, Phf20, Phgdh, Phip, Phkb, Pik3ip1, Pik3r1, Pip5k1c, Pknox2, Pla2g5, Plce1, Plch1, Plin1, Plpp3, Pmp2, Pmvk, Pnisr,
Pola1, Polr2m, Pon2, Pon3, Pou2f1, Ppfia1, Ppig, Ppp1r16b, Ppp1r3d, Ppp2r1a, Ppp2r5c, Prcp, Prdx1, Prdx6, Prkar1b, Prkcd, Prkch, Prkd3, Prkx, Prmt8, Prpf40a, Prrc2b, Psd, Psd3, Ptk2b,
Ptma, Pttg1ip, Rab13, Rab14, Rab29, Rab31, Ralbp1, Ramp1, Rap1gap2, Rap2a, Rap2b, Rapgef3, Rarb, Rasgrp2, Rasl12, Rassf4, Rbfox2, Rbl2, Rbms1, Rbpms, Recql, Reps2, Rgr, Rgs14, Rhobtb2,
Rhobtb3, Rhoc, Rin2, Ripor1, Rmi1, Rnase4, Rnf123, Rnf19a, Rnf19b, Rnf208, Rnf44, Ro60, Rpe, Rpl27a, Rpl5, Rplp1rt, Rps23, Rps4x, Rufy1, Rundc3a, Rusc1, Rwdd1, Rwdd3, Ryk, Sap18,
Sart3, Sbf1, Scaf11, Scaf8, Scarb1, Scn3b, Sdc4, Sdr39u1, Sec14l2, Sec22b, Sec62, Sel1l, Senp3, Sephs1, Septin6, Serbp1, Serpine2, Sertad3, Sf1, Sgpl1, Sgsm2, Sh3bgr, Sirt1, Slc22a5, Slc25a36,
Slc44a1, Slc7a8, Slc8a2, Slc9d1, Smad5, Smarca4, Smim7, Sned1, Snx5, Snx7, Son, Sorbs2, Sord, Sorl1, Sox5, Spag9, Spcs2, Spock2, Spon1, Srm, Srp72, Srpx, Sspn, St13, St7,
Stag1, Stag2, Stk26, Stk3, Stk38, Strn4, Stx8, Stxbp1, Suclg2, Sumo2, Sumo3, Susd4, Suz12, Syf2, Syn1, Sync, Syncrip, Syt17, Syt2, Syt5, Taf1b, Tasor, Tax1bp3, Tbc1d30, Tcea1,
Tcf4, Tcf7, Tcf7l2, Tdg, Thap7, Thoc2l, Thumpd1, Tmbim6, Tmcc1, Tmed1, Tmem120b, Tmem131l, Tmem47, Tmem59l, Tmem74b, Tmem94, Tmod2, Tnik, Tnk2, Tnpo1, Tob2, Tomm34, Tox4, Tra2a, Trank1,
Trio, Trps1, Tsn, Tst, Ttc4, Tubb2a, Tubb2b, Tubb4b, Tubgcp4, Tug1, U2af1, Ubxn7, Uchl1, Ulk1, Ung, Uqcc1, Usp1, Usp11, Usp8, Utrn, Vamp5, Vcan, Vezf1, Vstm4, Wasf1,
Washc4, Wdr43, Wwox, Ywhaz, Zbtb20, Zbtb5, Zbtb7a, Zeb1, Zfand5, Zfhx3, Znhit6
